Gene list: Ikk2-Mediated Inflammatory Arterial Atherosclerosis GSE150698 1
Species: Mus musculus
Database: Enrichr library RNAseq Automatic GEO Signatures Mouse
Study: GSE150698
Set type: genes differentially expressed between conditions of a GEO RNA-seq study

Up-regulated or higher (250):
AB124611, Abca13, Abcg1, Abcg3, Ace2, Adap2, Adgre1, Akna, Amdhd2, Amz1, Anpep, Aoah, Apbb1ip, Apobr, Arhgap30, Arl4c, Arrdc4, Atp13a2, Atp6v1b2, Atp8b4, B3gnt3, B4galnt1, Basp1, Bcl10, Bcl2a1b,
Bcl3, Bid, Birc3, Blnk, Btk, C1qa, C1qc, C3ar1, C5ar1, Ccl2, Cd14, Cd244a, Cd300ld3, Cd300ld5, Cd300lf, Cd33, Cd48, Cd52, Cd53, Cd55, Cd68, Cd74, Cd84, Cdk18, Cdt1,
Cerk, Cndp2, Coro1a, Coro2a, Cotl1, Cp, Csf1r, Csf3r, Cstb, Ctsa, Ctsc, Cxcl16, Cxcr4, Cybb, Cyp4f18, Cyrib, Cytip, Dclk1, Dnmt1, Dock2, Dpep2, Lbp, Emilin2, Ercc6l, Evi2b,
Fabp5, Fcer1g, Fcgr1, Fcgr2b, Fcgr3, Fcrl2, Fermt3, Fmnl1, Fxyd5, Fyb1, Galnt6, Gba1, Gdf15, Gla, Glipr1, Glipr2, Gm2a, Gm8121, Gng2, Gnpda1, Gnptab, Gpr176, Gpr35, Gpr65, Gpsm3,
Gramd1b, Grb2, Grem1, Gusb, H2-Ab1, Hck, Hcls1, Hmga1, Hmox1, Ifi30, Ifnar1, Ighv3-6, Ikzf1, Il17ra, Il2rg, Il3ra, Il4ra, Incenp, Inpp5d, Iqgap2, Irak4, Irf5, Irf8, Itgal, Itgam,
Itgax, Itgb2, Kcnab2, Lacc1, Lair1, Laptm5, Lcp2, Lgals3, Lgals3bp, Lgmn, Litaf, Lpcat2, Lpxn, Lrrc25, Ly86, Lyn, Madd, Mafb, Mcm3, Mctp1, Mefv, Hgf, Metrnl, Mmp13, Mmp14,
Mpeg1, Ms4a14, Ms4a6d, Ms4a7, Myo1f, Myo1g, Napsa, Ncf1, Ncf2, Nckap1l, Necap2, Nfam1, Nfkbie, Nod2, Npl, Nrros, Nxpe5, Otulinl, P2ry6, Pacc1, Pgap6, Pik3cd, Pirb, Plcg2, Plcl2,
Plxnc1, Ppfia4, Ppm1h, Prex1, Psd4, Ptafr, Ptpn1, Rab3il1, Rac2, Rap2b, Rasa3, Rassf2, Rassf5, Rgs10, Rhbdf2, Rigi, Rnf213, Robo2, Rps23-ps2, Rps6ka1, Rps6ka2, Runx3, Sash3, Sbno2, Sdc3,
Sele, Selplg, Serpina3g, Serpina3n, Spp1, Sirpa, Slc11a1, Slc37a2, Slc43a2, Slc7a7, Slc7a8, Slc9a9, Slx4ip, Smap2, Smox, Snx20, Socs3, Spdl1, Spi1, Spint1, Spn, St18, St8sia6, Sting1, Syk,
Themis2, Tlr1, Tlr13, Tlr2, Tmem106a, Tmem154, Tmem176a, Tmem176b, Tmem273, Tnfaip3, Tnfrsf1b, Tnfrsf21, Tnfsf13, Tnip1, Lcp1, Tpd52, Tpx2, Traf1, Ttyh3, Vav1, Vav3, Vsir, Was, Zc3h12d, Zfp710

Down-regulated or lower (250):
Slc4a3 Ihh Slc25a48 Csdc2 Epha3 Inka2 Slc22a2 Jph1 Adcy6 Slc9a2 S100a3 Ldb3 Gm37240 Eml2 Sbspon Klhdc7a P2rx5 Pacsin3 Trnp1 Fibin Fam124a Csrp2 Mturn Perp Higd1a
Klhl26 Pdgfd Pfkm Vstm4 Adra2a Slc44a3 Zfp395 Hacd1 Gm13340 Ift43 AC109138.1 Rab17 Hoxc4 Slc25a23 Asphd1 Cck Cenpw Sobp Cryab Rps12-ps10 Adam11 Phactr3 Fam131a Cavin1 Ccdc9b
Trmt9b Sema3c Crhr2 Setd6 Slc22a1 Stac Islr2 Zfp641 Tmem254 Ncan Efna5 Tnni3k Dmd Uqcc5 Amigo1 Zfp423 Gm3695 Hmgcs2 Ebf3 Mapre3 Pik3ip1 P4htm Gm28308 Lims2 Ccdc42 Tpm1
Rpl10-ps3 Gstk1 Ppp1r14c Prkaa2 Abca8b Chrna1 Rab3a Caskin1 Ccl27a Trmt112-ps2 Bcam Gm15470 Gm14735 Ca11 Cap2 Eya2 Ak3 Cbx7 Myo18b Adamts8 2200002D01Rik Map1lc3a Foxd1 Tmem109 Tnk2
Lgr6 Tlcd5 Hoxb8 Cables1 Cldn22 Ppp1r14a Sirt3 Prss12 Plcd1 Hmgn2 Tet1 Vamp2 Me1 Hoxa5 Ppp1cb Hhip Peg3 Efhd1 Zfp791 Mn1 Ebf4 Mettl26 Fbxo40 Popdc1 Rasgrp2
Dstn Pam16l Nipal2 Rbpms2 Pde4dip Chrdl1 Slc6a7 Fam25a Tub Ptgis Tom1l2 Gpsm2 Ebf1 Usp13 Myoz2 Herc3 Tmem201 Lrrc39 H2bc21 Klhdc8b Sgcg Abca8a Plac9 Gm5069 Klk10
Fgf14 Ppip5k1 Septin6 Spata31f1b Cdh16 Clmb Art3 Foxp2 Sdr39u1 Ptprz1 Mylk4 Fmc1 Slc24a3 Cfl2 Lrrn1 Gstm7 Abcb9 Ctsf Mylk2 Wfdc1 Ntf3 Rbmxl2 Hspb6 Rcan2 Rsbn1l
Sost Gm44609 Ppl Ky Gja6 Myo5c Adgrl1 Rock1 Pak6 Gm7694 Dennd2b Casq1 Ap4s1 Pnck Heyl Gm13302 Fgfrl1 Kcnab3 Fmo2 Rhbdl1 Macrod1 Camta1 Tmem117 Gm21974 Pygo1
Ecm2 Snrpn Pkia Porcn Ift27 Chmp4c Triqk Mrgprb1 Cystm1 L1td1 Gm11703 Syde2 Lynx1 Aqp1 Hspb8 Gria3 Sema3d Srpk3 Tmem252 Tpd52l1 Sh3bgr Awat2 Cav2 Gm14308 Slc22a3
Tnnt1 Nrxn2 Cry2 Mllt6 Tspan11 Zfp367 Bmpr1b Dmpk Pip5k1b Shank1 Lsmem1 Coq8a Akap6 Fgf1 Carns1 Camk2n1 Smim5 Gm10080 Gm16485 Pink1 Slc16a11 Npr1 Egflam Mdga2
